Perturbed factor: APTX (DataSet_04_001)
Species: Homo sapiens
Database: KnockTF
Method: differential expression after knockdown or knockout of a transcription factor or cofactor; direction is not given

Most changed genes, in the source's order (499):
GZMB, SAG, XIRP1, ASB16, CHRNB4, ACSM2B, KIF25, HMGA2, ITGAL, MMP1, ADCY2, SYN2, FAT3, SERPINB2, TM4SF1, MOGAT3, ITGA2, FGG, GPX1, ACTN3, FAM131B, APOB, AHSG, BDH1, NLRP3,
PTPN14, SH3RF2, XKR9, MCTP1, FGFR2, SERPINB8, CCL2, CAGE1, TFPI2, SLC1A2, LTB, ARC, APOC2, NGEF, PRR9, TMPRSS11B, PGC, IL11, ENDOU, CDH8, CDYL2, ATAD3C, TGFB2, PHLDA1, CEACAM1,
ABCA10, PRKD1, HSD17B3, SOX8, LIMCH1, UBL4B, CDH1, TTC39C, DNAH7, ETS1, NCF1B, ATP2B3, CPA4, ZNF682, GEM, BACE2, NKD1, ENTPD8, PGM5P2, ISL1, SEPTIN3, SH3BP4, VASH2, PDE1C, ABTB2,
SPDYE5, KLK14, KLHL4, GABRA2, STC1, DHRS9, AREG, FOXJ1, ANK2, PM20D1, WDR72, MN1, SLC22A1, APOF, VGF, FADS6, ACP3, C1orf210, EGR2, TRIML2, GBP3, FAM170B, MGLL, F10, COL3A1,
MBP, KIR2DS4, CTSO, HGD, SERPINE1, DNAAF8, TAS1R1, VWA3A, CD274, KRT13, EBF1, CCDC110, IGF2, SLC6A2, CGA, BMPR1B, EPHA2, CPA2, LPO, SLFN11, KCNE1, SLC9A9, TMEM212, PCLO, MFAP3L,
TCL1B, PYY2, ADAMTS16, ADCY1, ADAMTS17, CGB1, JAG1, DRD4, ULK2, ERN2, GPX3, RNLS, LAMA4, CMTM7, FGD3, PMFBP1, FAM171B, CSGALNACT1, PTGES, HSH2D, KASH5, CTSW, C12orf75, ST8SIA5, PROM2,
ZBTB8A, MAJIN, TRIM72, CACNA1H, MAP4K1, BCAN, DPYS, ABCC6, CRB1, RGS18, PTPRN2, FMNL2, ZNF362, ABCA1, NLRC3, ARSI, FAM3D, C2orf72, DEMA1, KLHL32, ZNF415, RAB40A, GNLY, GJC3, TIPE2,
ALCAM, PRG3, EBF4, CD160, MYH11, GPR173, FAM177B, DGKI, AP1M2, HOXA1, SOX4, SUSD4, ZFP28, ABLIM1, HP, PDLIM3, PSD3, ABCA9, S100A3, S100A5, LDB2, MLLT3, CUBN, FMO4, CCNJL,
PRSS23, PHOSPHO1, RBM44, EPS8L3, RPLP0P2, IL17F, GNAL, TNFRSF11A, LRRC36, SPATA21, CAMK2B, FNDC11, TSSK4, HSPA12A, INCA1, LOC100128164, MYO5A, HEG1, C11orf96, ZNF660, DNAAF11, TTC23L, F2RL2, NKD2, LIF,
PRDM1, NPFFR2, ZNF516, GPR50, BTNL8, BCHE, PLA2G2D, ABCC11, ATP8A1, MYBPC3, RAB33A, GPR84, FBN3, PROK1, TIAM1, SLC30A2, TSHR, PKNOX2, LRRN2, DCDC1, ANKS1B, H1-0, HRH1, FER1L6, DDX11L9,
LOC283299, VENTXP1, CD164L2, SYNGR4, RIN1, ITIH4, LSP1, SAMD14, MYCBPAP, CLCN1, CSF3R, SP140, LRRN3, C8orf74, CRIP3, FAM9A, DUSP5, NEFM, DISP2, SIGLEC7, CD7, SSX2, TMEM92, FGFR1, A1BG,
HLF, FAM90A1, KCNK7, EGR1, TMEM125, ACOT11, SERPIND1, SUSD2, FRMD4B, PRKCG, DENND2D, ENPP1, RTL1, AKR1B10, MAEL, XAF1, ZNF793, H2AB1, ITGAM, MDGA1, FIBCD1, UBASH3B, BOLA1, IRGM, SLC23A3,
LIPA, PRTN3, GOLGA6B, MPO, RRN3P2, SCNN1A, MYOF, SLC5A10, FGD5, DCLK3, TRIM61, SERPINA1, DKFZp434J0226, SLC8A2, FAIM2, KHDC1L, CCDC81, PAGE3, HAS3, NAPSB, SMAD1, KDM4C, CD24, CAPS2, RBM46,
CRYBA2, AIM2, KCNMA1, HESX1, TIE1, PFN2, ARHGAP40, TMPRSS15, SLAMF9, IL7R, LYNX1, DCST2, CALB2, ZAR1, IL13RA2, SP5, CD79B, ADRA1D, FOS, ARHGEF10L, TRPM3, SEC14L2, CKM, SLC6A12, GUCY2D,
PDE6A, POSTN, DSG3, OIT3, N4BP2L1, DUOX2, LRRTM2, PNLDC1, CLMB, KIF26B, EN2, SDR9C7, PYGO1, CHST15, NKAPL, SIGLEC14, TLR1, LAMA2, RECK, MARCHF1, FGF7P6, KLF7, DPEP1, STYK1, TBC1D16,
GOLGA8IP, ELF3, SERINC4, SIGLEC10, SPTBN5, ESRP2, F13B, GIMAP8, PSORS1C1, HLA-DPA1, TMEM200B, NEDD9, CPNE9, SGCB, ALDH3A2, EPO, FZD9, ATP9A, CDKN1A, CLDND2, CORO1A, PDGFRB, TMPRSS9, BEST3, KCP,
CMTM2, SLC13A5, ZNF385B, ACTG2, CD300C, GGN, F2, UPP1, COL9A3, WWTR1, CYFIP2, STK32B, PRSS30P, IL4I1, AFAP1, MEIG1, S100A14, COL1A2, NCF4, SGMS2, OTOP2, TMC4, YBX2, CD4, C7,
HHLA2, TNFSF10, SASH3, NTS, SLC10A6, DCDC2, KCNE4, TUBA3E, FBXO43, ARMC3, CFAP65, EYS, PAX5, B3GNT6, CD302, PCDHGA7, EPSTI1, FRY, TACC2, SLAIN1, CACNA2D4, CD44, CYP19A1, CRISPLD2, ETNK2,
CAMK2D, IL34, KIF19, ARID5B, COL5A1, PRKCE, ZNF763, PRKACB, ZNF541, CIDEB, PIGR, CXXC1P1, RPPH1, PLXNA2, SLC25A48, PODNL1, ITGAX, INPP1, GALNT8, KCNA6, PDE9A, ATP6V0A4, GATA6, SYTL3, GPR183,
LILRP2, TDRD6, CACNB4, PEG3, ADRA2B, GPC1, PELI2, HIC1, ADAT3, HSPB8, SIGLEC6, PNPLA3, ALPK3, UBTD2, RIN3, RPH3A, GOLM1, HEY1, CPLX3, NOTCH2, SIGLEC12, CPNE5, CD276, DBIL5P
